Role Of Sirtuin1 And PGC1-alpha In Oxidative Stress In HD CHDI120
Mus musculus, Enrichr library HDSigDB Mouse 2021

Set type: gene signatures collected for Huntington's disease research
Resource: https://www.hdinhd.org/

Genes (48):
- Cat (catalase)
- Esrra (estrogen related receptor, alpha)
- Foxo1 (forkhead box O1)
- Foxo3 (forkhead box O3)
- Gclc (glutamate-cysteine ligase, catalytic subunit)
- Gclm (glutamate-cysteine ligase, modifier subunit)
- Gpx1 (glutathione peroxidase 1)
- Gsr (glutathione reductase)
- Gss (glutathione synthetase)
- Gsta13 (glutathione S-transferase alpha 13)
- Gstm2 (glutathione S-transferase, mu 2)
- Gstm7 (glutathione S-transferase, mu 7)
- Gstp1 (glutathione S-transferase, pi 1)
- Hmox1 (heme oxygenase 1)
- Htt (huntingtin)
- Keap1 (kelch-like ECH-associated protein 1)
- Msra (methionine sulfoxide reductase A)
- Nampt (nicotinamide phosphoribosyltransferase)
- Nfe2l2 (nuclear factor, erythroid derived 2, like 2)
- Nqo1 (NAD(P)H dehydrogenase, quinone 1)
- Pparg (peroxisome proliferator activated receptor gamma)
- Ppargc1a (peroxisome proliferative activated receptor, gamma, coactivator 1 alpha)
- Prdx1 (peroxiredoxin 1)
- Prdx3 (peroxiredoxin 3)
- Prdx5 (peroxiredoxin 5)
- Prkaa1 (protein kinase, AMP-activated, alpha 1 catalytic subunit)
- Prkaa2 (protein kinase, AMP-activated, alpha 2 catalytic subunit)
- Prkab1 (protein kinase, AMP-activated, beta 1 non-catalytic subunit)
- Prkab2 (protein kinase, AMP-activated, beta 2 non-catalytic subunit)
- Prkag1 (protein kinase, AMP-activated, gamma 1 non-catalytic subunit)
- Prkag2 (protein kinase, AMP-activated, gamma 2 non-catalytic subunit)
- Prkag3 (protein kinase, AMP-activated, gamma 3 non-catalytic subunit)
- Rxra (retinoid X receptor alpha)
- Scp2 (sterol carrier protein 2, liver)
- Sesn1 (sestrin 1)
- Sesn2 (sestrin 2)
- Sesn3 (sestrin 3)
- Sirt1 (sirtuin 1)
- Slc7a11 (solute carrier family 7 (cationic amino acid transporter, y+ system), member 11)
- Sod1 (superoxide dismutase 1, soluble)
- Sod2 (superoxide dismutase 2, mitochondrial)
- Sp1 (trans-acting transcription factor 1)
- Stk11 (serine/threonine kinase 11)
- Txn2 (thioredoxin 2)
- Txnip (thioredoxin interacting protein)
- Txnrd1 (thioredoxin reductase 1)
- Txnrd2 (thioredoxin reductase 2)
- Ucp2 (uncoupling protein 2 (mitochondrial, proton carrier))
